Organism: Homo sapiens
Source: Harmonizome dataset NIBR DRUG-seq U2OS MoA Box Gene Expression Profiles
Set type: drug perturbation
Association: gene-drug perturbation associations by differential expression of gene following drug perturbation
Measurement: gene expression by RNA-seq

Increased expression (663):
HSPA1A, SERPINB2, UBC, MMP1, CRYAB, HSPA6, DNAJB1, FTL, IL33R, SQSTM1, EIF1, UBB, SOD1, ZFAND2A, TMBIM6, PRR9, HSP90AB1, RACK1, HSP90AA1, MMP10, KRT6A, PSMB7, DEFB103B, UPP1, CXCL3,
HSPA8, PSMB4, RPL32, RPS4X, IL1A, HSPA1B, CD44, EEF1D, RPLP2, EIF3K, SERPINH1, OCIAD2, CXCL8, NR1H4, RPL37, ATP6V0B, PSMB3, KRT34, CLU, SPINK1, ABCC9, RPS2, MAP1LC3B2, TPT1, RPS6,
CCL20, PFDN5, GADD45A, RPL19, ATF4, DUSP12, RSL24D1, UBA52, BAG3, FRG2, ARL9, RPS9, RPL12, TIMP1, FTH1, RPL35A, NDRG1, SRGN, PPP1R15A, MMP3, EEF1B2, RPL9, RPL23, EIF3L, GPN1,
GSTO1, CSF3, HSPH1, GABARAPL1, NOP53, RPL3, DNAJA4, UFD1, DYNLL2, RNF181, RPS13, RPL7A, HBA2, AADAC, PRDX5, MAFF, LY96, CCL26, PSMB2, RPS18, FOSB, TM4SF1, RPL4, RPL7, MRPL18,
HSPB1, HSPD1, MAP1LC3B, RPL30, RPL10A, DCDC2C, MRPL21, RPL15, EMC3, S100P, SPANXB1, GDAP1L1, CXXC1, RPL29, CCL3, DDIT3, SLC3A2, CD300LB, RNASE1, TRIB3, PEA15, RND3, HLA-A, RPL26, GHITM,
ATP6V0E1, COX6A1, MYCT1, NBEAL1, FAM241B, NUPR1, RPL14, BLVRB, EWSR1, KISS1, GSTM3, KHDRBS3, CYB5R1, BTN3A3, HERPUD1, PGF, SLC25A6, OSER1, COX6B1, SAP18, NUCB1, PSMC4, AP5Z1, SPANXA1, PLOD1,
ABL2, NXF1, HMOX1, WBP2, HLA-E, RPL8, SLC38A1, RPL35, RPL13A, TCP1, ESM1, SELENOK, NR4A2, DYNC1I1, POMP, TMPRSS9, WIPI2, SNRPF, ATG12, MAFG, YBX3, RPS24, SLAMF9, DCP1A, DNAJA1,
HSPE1, EIF3H, SERP1, PRPH2, RPL39, STK17A, SPRR2D, RPL17-C18orf32, SAR1A, ITGA2, GSTP1, ZFAND5, ARF4, ADM, RPL27A, RPS8, FTCD, FKBP4, NDUFC2, CHRNA5, CLEC1B, RPL28, CERS6, HSBP1, SOD2,
RPL38, AKR1C1, GPX3, JMJD6, NUDT21, CHGA, UBE2A, RPS7, LRRFIP1, YPEL5, ZNF207, RBM11, ATP6V1G1, GCNA, MRPS15, UBE2D3, MLF1, SOX8, SPANXD, RPS23, PROX1, RPL36, IGFL2, ZNF267, HSPB8,
SFTPA2, MYLIP, RPSA, TXN2, RPL18A, RPL5, COX4I1, GFPT2, FOS, YKT6, RPS3A, POLR2C, TNFSF9, ADRM1, EEF1A1, PLEKHB2, SERINC3, TUBA4A, CEBPG, JUN, NRIP3, ZNF622, CASP4, NOTCH1, PMAIP1,
NACA, DEF8, NAT8, DNAJB6, BRF2, FOXF2, CPEB4, NSA2, COX7A2L, ANTXR2, PSMD2, OSGIN1, HSPA5, PSMC2, SMAGP, ERGIC3, RPS15A, SAMD4B, GLRX, HLA-G, MBOAT7, TRIB1, COQ10B, OAZ2, UTP4,
SESN2, CRYM, SNAI1, YWHAB, EIF3M, RPL31, CCND2, CREBRF, ZNF221, SLC2A3, RPL27, RPS20, PTP4A1, NME1-NME2, TRIML2, TAGLN3, MKNK2, CCL2, PLAUR, TMBIM1, GGN, DNAH17, RPS16, NDUFA12, SRXN1,
CYP1A1, ZNF473, TUSC3, GLIPR1, CACYBP, BCL11B, GDF15, UXT, RPS15, DAND5, RALA, DST, NAA50, PTGS2, DNAJC3, ZNF581, LSMEM1, SSR3, RPS17, NDUFAB1, GRN, TSPYL2, FAU, PPY, KLHL21,
FAM174A, ANXA1, TUBB2B, RAB5C, SPANXA2, ZC3H12A, SLC7A11, DNAJB11, PSMA3, SCN4A, RPS12, METAP1, CD63, RELT, MSX1, GMNN, SNRPB2, USP36, GAPDH, UBALD2, POFUT2, DDA1, IL11, NME2, NANS,
SNIP1, ABCB1, IER3, EIF2S3, NABP1, PTRH2, EIF5A2, UBFD1, ALOXE3, EIF3F, CLIC4, PHF1, RAB35, SGK1, CHIC2, HMGCS1, ETV5, NDUFB8, RAB7A, SLC25A21, INHBA, TENT5A, NHSL2, EIF5, YTHDC1,
RPL34, EXOSC1, DYNLT3, TXNL1, PSMA2, CORO7-PAM16, TOMM20, COX19, EIF3G, TAF13, TMEM33, RPS5, MRPL32, FUBP1, WBP1L, SLC30A3, GGT1, LAMTOR3, PSMA1, PPP1R42, MSN, RPL36A-HNRNPH2, ATF3, PTGS1, CSTA,
OVGP1, PDLIM5, ADGRL4, MLLT11, RBM22, ARFGAP1, BZW1, IGBP1, CACNA1G, PSMB1, NUS1, BLOC1S2, EML2, LYG1, RPS10, RTRAF, CHMP5, GLCCI1, NCOA3, HGS, DHFR, NDUFB4, PHLDA2, FOXO4, TMCO1,
FXR1, PSMD4, GPRC5C, PPIF, PIGA, FDPS, XAGE1A, PI4K2A, ALDH2, RAB5A, TSC22D3, RPL22, ELOC, RORA, KLHL24, SLCO5A1, CYP4F11, CRISPLD2, SECISBP2L, MFGE8, PROS1, CALCOCO1, SUMO1, MAX, BTG3,
BNIP1, RPF1, NCSTN, CCNDBP1, YPEL2, RBM39, COPA, KLHDC10, MICA, SAT2, INSIG1, PSEN1, PSMD14, KCTD5, FN1, HSPA9, MRPL13, RAMP3, FOSL1, SAMD8, CD40, TXNRD1, SOX13, ULBP2, SLFN5,
PIP5K1A, PQBP1, UBAP1, TM4SF19, TENT2, PSMD11, GNG11, MXD1, EXOSC4, CALCOCO2, CT45A5, EPAS1, CNIH1, MRPS30, NFKBIZ, NDUFAF2, SLC47A1, CANX, DDIT4, CCN2, PSMD6, TIPRL, TOM1, DSEL, SLIT2,
ARID3B, C1orf52, PPP1R3C, IKZF5, RLF, CD68, RPL18, AUP1, PAX5, PSMC5, CTSB, CDK7, CLIP2, KCMF1, CD55, MAP3K8, QRFPR, FAM53C, C1S, GADD45B, OLAH, CCNT2, RPS19, AFF4, CTSD,
SBNO1, SNRNP27, SLC17A7, PSMD12, MYO5B, DCAF12, PFDN2, GNG12, TXNL4B, NFASC, ELL2, HYOU1, COL6A1, ST13, EEF2, ECD, PLAA, RPS27A, TBX3, RNF114, RPL36AL, LDHB, BTG1, UFM1, YIPF6,
AP4B1, RIOK3, PROCR, C11orf91, BID, PLEKHO2, ERCC1, NKIRAS2, WSB1, CT45A10, KRT33B, TAX1BP1, DUSP10, JAM3, SRRT, EPS8L1, PAIP2, TENT5C, GRPEL2, RNF152, AHCYL1, BMP6, UBR4, CWF19L2, MAGEA2B,
CALN1, LGALS3, PDRG1, CEBPB, SPNS1, CCT8, KIAA1191, NMRK1, EAF1, SMOX, PLIN2, HMGA1, PITHD1, FAM219A, PSMA7, MED15, SLC26A11, B4GALNT1, SSR2, CREM, RNF103, WBP11, ABHD3, EGFL7, OLR1,
VMA21, APOE, CCDC86, SPX, SEL1L, BBIP1, DDR1, NDUFA6, RPS11, LDLR, ARMCX1, RRP12, DERL1, SDHD, ALYREF, SEC61G, BCAP31, BCAN, TIMP3, SDCBP, PGAP1, CLTB, HCCS, FEM1C, UNKL,
ARID4B, PLOD3, PVR, GANAB, STIP1, TMEM59, ZNF780B, AHSA1, UBE2H, FBXL20, FBRS, ZNF175, CSNK2A2, PELO, BSDC1, POPDC2, RSRC2, NDUFAF4, PEAK1, IFI44, FXYD5, ADAM10, RFPL4A, FLNC, UPRT,
TMEM170A, LETM2, DUSP16, NFYA, AP1S2, FCHSD1, PLRG1, ZNF114, RAMACL, ENTPD7, KCNG1, SERF2, RAB3B

Decreased expression (1667):
DHRS2, DDB2, DMAC1, DTYMK, TPM1, JPT1, TOP2A, STMN1, RRM2, BIRC5, SIVA1, UBE2C, HDGF, CENPM, AP1M2, ATP5MC1, FHOD1, MAGED1, TRIP6, TMSB4X, NDUFAF8, MCM3, SF3B5, TUBB, MELK,
ARHGEF40, HNRNPD, TACC3, EXOSC7, MRPL14, DLGAP5, CLPTM1L, POLR2L, GINS2, CPSF1, PDXK, AFG3L2, RAB34, LMNA, PXMP2, MYEOV, PLXNB2, NF2, ALDH7A1, LAMTOR4, PLCXD1, PSRC1, PCIF1, RTL8A, AURKB,
CCDC85C, LAGE3, MCM6, ANP32A, POP7, C19orf81, PSORS1C1, TROAP, KRT80, ZNF749, MYL6, LOXL4, PAQR4, CENPF, RTL8C, NDN, PDLIM1, MTLN, ANAPC11, KIFC1, COL1A1, SYTL1, LSM7, GPC1, PTGES2,
CCDC85B, SHCBP1, EDN2, MRPL57, UQCC3, ZBED11, FEN1, BRD3OS, NXN, ITGAE, TAF6, CDCA4, CNDP2, SORT1, HJURP, PRC1, CSE1L, FADS2, IDH2, PLAC8, GALE, KRT75, COX8A, ARHGEF39, AKR7A2,
BOK, PIF1, NAT14, SAC3D1, PGP, JTB, CALM2, HES6, AHNAK2, CDK4, EMC9, TUBG1, LOXL1, C15orf61, CISD3, KIF20A, SDR39U1, TMEM179B, CPNE1, SLC33A2, CHD4, GSTM4, MAGED4B, KIF2C, EIF2AK4,
MTHFD1, FIS1, VPS72, RUSC1, SDC1, CCNB2, PARP2, ILKAP, HACL2, FAM50A, FADD, HNRNPA0, BUB1B, AAAS, CCDC80, PMEPA1, LZTS2, DNAJC9, SLC35B2, BOP1, PLEKHG3, KIF4A, FANCA, NDUFA2, REXO2,
USP39, ID3, BCAT2, VARS2, ALOX5, PCLO, PET117, SRMS, CAVIN1, TUBB4B, RSAD1, PELP1, TRAPPC1, PIH1D1, CDK5RAP3, KREMEN2, CDCA3, FLOT1, RFLNB, IRS1, MIEN1, POLD1, DGCR8, DAG1, FXYD6-FXYD2,
FES, UQCR10, NHP2, NDUFS2, FAM120C, PFKP, TCF25, APOBEC3B, MAPK12, LRRN1, POC1A, SCRN2, LRRC14, MOGS, CENPA, HYAL2, REPIN1, CKB, GNPAT, TRIOBP, PKMYT1, COA1, LCMT1, TFDP1, YDJC,
FBXL15, TRIM47, ESPL1, AP1S1, HOOK2, CRIP2, MVP, LRIG1, RPL22L1, CDK5RAP1, COMTD1, ANP32B, RNPEP, AP1M1, CTSC, MICOS10, WDR33, NTPCR, SCHIP1, DUT, CCDC167, CNPY4, CYB5A, EFHD2, ACOT2,
LFNG, CBX2, NFKBIA, PDZD2, MRPL41, NXT1, COL16A1, IPO4, KRT10, ACOT1, PGAM4, DPM3, GRHPR, CXCL14, RNF187, SPECC1L, CMTM3, IMPDH2, POLA2, MRPS11, SDSL, FIBP, NPPC, CNFN, TACO1,
NME3, PHPT1, CCDC24, TCEAL2, LAMA5, S100A2, PIMREG, RAD54L, CCDC9B, P3H1, AMIGO2, UPF3A, DHRS4L2, PSMG3, PLEKHJ1, CDKN2C, KNSTRN, SMAD3, SOX12, EIF4E2, ECHS1, LMNB1, TSTD1, AIG1, MYH10,
ARF5, PARVB, LAYN, DSN1, PRR14, PRMT6, ANXA10, TMPO, MCCC2, MT1E, VPS28, NEURL1B, INKA2, SNX5, PTPRA, MCAM, PABPC1L, SPSB2, P3H4, TMSB15B, PARK7, ANAPC5, PDLIM2, XPO1, GNAZ,
SYNPO, TCEA2, DUS2, TXNL4A, USP22, DALRD3, MRPS18B, ASF1B, HAUS7, POLR2H, MAP3K4, PFKL, HNRNPA2B1, GPSM2, SMG9, CDC20, FGF1, GTF3A, MARCKSL1, PRPF19, INAFM2, DNPEP, XPC, XRCC6, CKAP2L,
SHISA5, ZNF580, CENPX, HAPLN1, MRPS34, POLR3K, KIF11, RBFA, PGRMC2, LMNB2, MCM7, MIEF2, OXLD1, AURKA, CDK1, TNRC18, TMEM69, SH3D19, TPX2, LSM2, MRPL30, N4BP1, FANCG, TRIM28, BCS1L,
PTOV1, PRIM1, ZBED8L, MPRIP, GNB1, PTMA, COMMD3, RCOR3, CHST14, ZDHHC12, S100PBP, PIKFYVE, C11orf68, UBL4A, GABARAP, NDUFV1, CEP55, TAX1BP3, CHAMP1, TRIP10, MICOS13, PSMG4, DYNLT1, NCAPD2, TRAP1,
NCBP1, SERBP1, NELFE, IGF1R, DNMT1, IFT22, KRT8, GSDMD, ATRAID, ROMO1, CSTF2T, NTHL1, IRGQ, TNNT2, RUNX2, CAV1, RACGAP1, PCLAF, BABAM2, PLCB3, RASGRF1, RTCB, TGFB1I1, GINS1, TKFC,
CZIB, FHL2, IAH1, TMEM106C, LAMTOR2, CDKN3, UCKL1, RMND5B, NSD2, ATPAF2, COPS6, CYFIP2, RRP36, TIMM8B, NIPSNAP1, HENMT1, RUVBL1, RFC4, GEMIN4, TIMCC, CMC4, EDIL3, POLR2I, SNRPA, PFN2,
AKIP1, METRN, FDXR, GPX1, LDLRAP1, BCL2L12, NUP62, TMEM25, TSEN34, MED19, COA4, TRIM5, HSD17B4, PARD6G, CHCHD5, PDCD7, IKBKG, SPAG5, ATG4B, CCDC102A, MAF, DGCR6L, DCAF11, FAM174C, COMMD4,
USP13, COG4, TIPE1, C8orf82, INTS9, XTBD1, SLC39A3, MASTL, POLR2F, ID1, LSM4, HDDC2, PPM1G, POLE, UQCR11, TADA3, HOXC9, KIF22, A1BG, TCF19, OGG1, LUC7L3, SCRIB, KIF18B, ZDHHC2,
ABHD14A-ACY1, IMPA2, MCM5, ARL3, ZMYM3, ECH1, ESCO2, STAMBP, TMEM223, DHODH, BLOC1S1, OIP5, PPDPF, NAXE, CSDC2, DTX2, MBD5, SLC25A15, LARP6, SETMAR, RMI2, SHISA9, BRAT1, TMEM203, ACTR5,
RPUSD2, PBK, F2R, PXMP4, CSTF1, GID8, CCNA2, KAT8, WWC3, RNASEH2C, SERPINB6, ACOD1, WDR76, ZNF404, NAA38, SERTAD3, RNF115, TIMMDC1, ICMT, PDLIM7, FRMD5, DNPH1, JPH3, TEX264, NEK6,
TREX1, EID2, CAPN2, BDH1, DUSP28, CHMP4B, MAN1B1, GSN, STARD8, SYT12, AHNAK, SSC4D, NCBP2AS2, STRA6, MARVELD1, NME4, FOXS1, UBTF, CALM1, TBCB, RFC2, KCNN4, TP53I11, PPP1R13L, METTL26,
PHF19, MKI67, MIOS, FBXO9, AKR1B1, RSRC1, CRABP2, ITGA7, ATP5MF, DHRS4, ADORA2B, ALDH3B1, TGM2, FJX1, JUND, ATOX1, LGALS1, ZBED4, HMBS, ANXA11, CPSF2, S100A6, DDTL, FST, FURIN,
TEDC1, NADK, MSRB2, CKAP4, RASSF7, ADGRB2, HAGHL, OLFML3, IGSF9, TBCD, MED4, PRPF8, FASTKD4, PEX39, MRPL49, HDDC3, COA3, ZYX, TCEAL8, IVNS1ABP, SERTAD4, TSPO, SNRNP25, ACOT4, MPST,
UPF1, TMEM45A, NFIB, FKBP1A, PPP1R9B, WNT11, POP5, GAS6, C1orf53, PTPMT1, CAMK1, CDC25C, THY1, PLEKHG4, NR2F6, ANAPC15, DNAJC5, ITGB3BP, NIPSNAP2, SUV39H1, ANXA8L1, EME1, TYMS, NUDT8, HR,
CCND1, SIPA1, C22orf39, TWF2, RAB7B, PKN1, CCNB1, PAFAH1B3, VOPP1, NENF, TLCD3A, FANCE, COQ4, UROS, EXO5, ESYT1, ZNF789, PKNOX1, MECR, ACYP2, PGM1, GNPTAB, NRM, POLR1B, CSK,
AKT2, C5orf24, KIF23, SPC24, SYDE1, PXDC1, R3HCC1, NUCKS1, ADCY8, SKA2, ITPA, INTS5, MED14, AP4M1, KRT15, NEFL, THOP1, MVK, SEPHS1, TMEM14B, TEF, TK2, ANO2, SALL2, SF3B3,
CNBD2, ADI1, SSH3, ARL2, LACTB, NUBP2, TLCD1, CAMK2N2, BRCA1, BCAR1, SELENOH, PTPRF, PCED1A, ECI1, SAMHD1, SUGP2, SPC25, NCKIPSD, ZNF514, TRIM7, JADE1, IRAK1, MEA1, TTF2, C1QTNF12,
AXL, RTL10, ITPKA, TAF4, FAM111A, PCNX4, BLM, HCFC1R1, MPHOSPH6, CDK10, SREBF1, E4F1, ASH2L, VAMP2, TEDC2, TPI1, STAB1, GATA4, CKAP5, ARL4C, CAPNS1, PPP1R26, TSPAN4, TPGS1, MFAP1,
THEM6, MYO10, E2F1, DDAH2, EID2B, RNPEPL1, HSD17B8, ACKR3, TMEM107, DNAJC19, PPP5C, DGUOK, MN1, NOLC1, PRPF6, SNRPC, VANGL1, TNS3, UQCRQ, RNASEH2A, NEK2, DCTPP1, SPG7, SCLY, TAF9,
CKS1B, UNC119B, PYM1, CTU2, GALK1, SLC25A37, TXNDC17, PSMB9, SS18, EPOR, METTL1, SYNGR3, PKP4, PCYT2, SAPCD2, CD70, MXD3, MPG, UBE2J1, WWC1, CHTF18, USP24, ASPM, ARRB1, TIMM10,
BCL7C, KTN1, FAAP20, CTXN1, PRNP, STRBP, CCSAP, MGAT4B, CDCA2, NT5C, SPACA6, MGMT, CCT7, EIF2B5, MAD2L1, RBM10, TGFBR2, GPM6A, ZCCHC24, LSM10, MAPK9, MANBA, OST4, TXNRD2, MRPS21,
TTC31, C11orf24, DEAF1, TMED4, SNX7, ETHE1, ARHGAP35, RTL8B, ZNF592, PAF1, CBX8, SLC25A10, SNU13, SDHA, PNMA1, COQ9, SEC22A, P4HTM, SLC27A5, PLCE1, SLC29A1, BCAT1, TK1, OXA1L, TECPR1,
ZFPL1, ZNF655, TIMM13, DDX60L, IWS1, BBC3, MRPS26, NOP56, METTL3, COL12A1, RARRES2, ARID1A, GSK3B, FUCA1, MAGEF1, VEZF1, MRFAP1, GATD1, ZNF688, PPIE, LBHD1, SPEG, SNX17, MTFP1, GOLM1,
CXXC5, FSTL3, CROT, CYBC1, RBP1, BRD7, EPS8L2, TWIST2, RANBP9, FBXO5, AP2M1, GNB5, IARS2, BNC2, ILF2, SLC50A1, WDR82, ACTR1A, MRPL58, ACCS, ANAPC7, STOML1, CHMP6, PROC, VAMP8,
TBCCD1, DARS2, NDUFB10, MTHFD2L, TCFL5, SDHAF1, ORAI3, DENND10, ASPSCR1, GSE1, RGL2, WWOX, PLK1, PRPS2, PRAG1, PDCD2L, RBM8A, SHC1, ZNF33B, SERPING1, ARVCF, SYNGR2, HMGN3, MUSK, SEPTIN11,
SEMA4C, ACAP1, UBE2J2, MIS18A, ASMTL, CARM1, RWDD2B, SRF, DEPDC1, C16orf95, CDCA5, GSG1, NDUFA8, SCO2, DPYSL3, PTPN18, ZDHHC4, CD151, FANCI, FUOM, E2F2, MMP24, DENND3, COX14, SMAD7,
TRIM73, ORC3, FANCC, MANEAL, TCEAL6, SYT17, PDGFC, ERG28, UCK2, MBLAC1, NOTCH2, ATAD5, SUMF2, TCF12, KDM1A, MOB3B, L1CAM, NREP, DIS3L, CEP78, RFT1, DBF4, HRCT1, MAPK14, FANCD2,
TBC1D31, SMIM19, BMPR2, ALDH18A1, PFDN1, C1orf198, VTI1B, PGM2, KMT2E, MOSPD3, POMT1, UBAC1, RNF5, PHLDB1, RAD51C, PHACTR4, KCNJ3, LSM14B, CKLF, FDFT1, BTF3L4, CEBPD, COMMD7, TXNRD3, GMPR2,
TRIM58, SLC12A5, SMIM12, PRAME, SPPL2A, FSD1, RCCD1, PAXX, CCDC22, MRPL52, CFAP58, DCXR, KLHDC4, SUMO2, HYLS1, SAMD1, KCNMA1, ZNF428, HDAC11, TNNI3, MICALL1, FZD2, STMN3, CRLS1, TIMM17B,
PNPLA6, TGFB1, ADORA1, SRI, APEX2, UQCRC1, LMBR1, NDUFV3, THAP11, WDHD1, SLC27A4, SDC3, ING5, VGF, NUF2, CDK2AP2, ZNF667, PARP9, ZNF48, TMEM91, EHD2, TMEM250, NGLY1, TRAPPC3, PIANP,
NTMT1, STK32C, DEPDC1B, EXOC5, TNS1, TTLL12, PEX11B, TCP11L1, WNT10A, GTPBP3, ZNF544, UBE2Z, PKP2, MAZ, RAB11FIP1, ZNF32, JRK, CPA5, TRIM27, MRPL24, EPHB2, URGCP-MRPS24, SURF1, TIMM21, FN3KRP,
SLC19A1, MAP7D1, RUFY1, CCNL2, PLPP6, ARF3, GXYLT1, HDHD5, HDGFL2, CAND1, SAFB2, STUB1, TRIM14, RANGRF, ACOT8, ATXN2, OSBP, KLF13, RPS6KB2, MDK, DGCR2, TRAPPC4, TMEM106B, RRM1, CARHSP1,
AIFM1, INPP4B, HTR1D, URB2, TMX1, WDR62, LHPP, MAB21L4, MTOR, PNMA2, ARHGEF26, ZBED3, RHOBTB3, SKA1, DONSON, PCBP4, GAMT, MIF4GD, ELFN2, VEGFB, HAX1, TPST1, EXOSC2, TAF11, WDR4,
NME7, CMIP, NOL9, TMEM238, FKBPL, STIL, HMGCL, SMARCA4, DENR, NDUFA1, ANAPC16, BOLA2B, QKI, CCNJL, POLR2D, TCF7L2, AKR1A1, ARMC7, NARS2, AP5B1, BEX2, ADGRE5, PPP1CA, PRKAR1B, TMEM120A,
SCAMP2, GPR39, NDUFS6, TUBGCP3, TUBA1B, SLC25A29, SCAND1, SEPTIN9, DDX19A, S100A3, KLHL9, HINT2, THYN1, EEF1A2, DUSP8, ZNF827, ADNP, MPP7, DNASE1, SIGMAR1, OPA3, MED25, PRAF2, ZBTB25, CDH2,
CENPL, ANTKMT, MLST8, SCLT1, FMC1-LUC7L2, PDF, FGFR2, ELOVL6, TUBGCP4, RASA4B, PAQR8, HMGA2, PAOX, APBA3, ZXDB, ASRGL1, ATP5F1A, RNASE12, KDELR3, ARL2BP, RNF144A, CDPF1, MIMS2, ST3GAL5, SNX8,
FOXJ2, BCL11A, THUMPD3, C2orf68, ASXL1, HDAC7, NANP, TELO2, QSER1, NCAM1, TRIM32, PEX10, FAM156B, RING1, ZFHX4, ZWILCH, LIMK2, SRR, LIX1L, HSD11B1L, CTBP1, ABLIM1, MID1IP1, CEP70, LYPD1,
CRTC1, SDF2L1, GPN2, NSUN5, NNMT, SPTAN1, SNRNP40, NFX1, ZNF766, MINK1, SNW1, YBEY, CGREF1, DNAJB12, TMEM147, CMTM4, VPS16, DDX11, SHOC1, CASTOR1, CHCHD6, WEE1, MRS2, C1QTNF2, LANCL1,
IQSEC2, SHMT1, MRPS17, LDHA, PODNL1, FPGS, PPP3CB, FTSJ1, POGK, SSU72, TIAM2, FSCN1, NT5DC2, MRTFB, PDAP1, KATNAL1, KHDC1, LPCAT4, TUT4, MTERF4, WDR46, ALKBH1, SLC2A10, CDC25B, LSM6,
UBE2I, LRRC23, MED11, TEAD2, CCDC51, C19orf33, DCLRE1B, SWSAP1, DZIP1, SFI1, CCDC25, HIRIP3, AJUBA, ZNF549, TP53INP2, TBL1X, DYNC1H1, NKTR, GNG4, POLR2J, ZBTB17, PPP1R14B, RNF34, RIOX2, RPP25L,
ZNF783, IFITM3, MVD, ALDH1L1, DDX51, POLD4, QTGAL, EIF4E, NECTIN2, PNN, XPO6, TBC1D7, RNF170, CHML, PXDN, HM13, PSMB8, PIGM, NELFCD, USP9X, RPUSD3, ARPIN-AP3S2, PATL1, SPATA33, IFITM2,
CHEK2, FAHD2B, HADH, MYBL2, MRPL20, TMEM50B, SCAMP3, CDC27, RABAC1, PCBD1, ENO1, CCHCR1, FAM20C, POMZP3, HNRNPAB, LIF, HNRNPC, TMA7, GON7, GPAA1, PRR36, MRPS16, TP53I3, FOXD1, TRIM37,
SLC29A2, NDUFS3, PER1, RAP2B, WRAP73, COG1, SUN2, PNMA6A, TSHZ3, KIF24, GCFC2, ZNF85, MEPCE, PLXNB1, ERBIN, FRS2, SAMD11, C8orf58, C1orf122, MCM10, PALLD, TRIM6-TRIM34, ZBTB22, AP2S1, GATAD1,
NFKB1, WWC2, SNUPN, MTFMT, IDS, SMARCB1, MYDGF, ENDOV, BMP4, GEMIN8, WDR54, SLC66A2, LRIG3, DNAAF2, RAB26, FAAP100, RAB8A, SSBP4, ARL10, PKM, TMEM187, ARHGAP29, CDC45, NBEAL2, UCP2,
RTKN2, ACADM, SHARPIN, C19orf73, NDRG3, RBBP7, CCDC12, ZNF587, ARMCX2, ARHGAP19, ARHGEF17, CASK, TXNDC5, UQCRFS1, MRPL12, WDR3, CBFA2T2, VPS18, GLS2, LNP1, CFLAR, MRPL4, NDUFA9, SMYD2, FARS2,
HRAS, MEIS1, TICAM1, SAFB, NUDT16L1, ACTN1, BRICD5, PPIA, WNT6, PRKD3, SLC25A19, PTCD3, RBL1, RSU1, BMP5, ZNF511, AUNIP, ADARB1, UBA3, FAM110A, HNRNPLL, UNG, CMSS1, ACTL6A, COQ3,
MGME1, PCNT, XRCC1, GORASP2, MRPL34, UNC13D, RANBP1, CLN5, EIF6, NOVA1, SUPT16H, PNKP, FLOT2, RBBP4, PRKCA, GP6, HCN3, SV2A, BRK1, SCX, PDE4A, DLK2, ZMPSTE24, MAGEA1, RSPRY1,
QTRT1, POLR2J3, VSIG10, DENND1A, ICE1, CORO2A, EVL, MYOF, FBXL18, SENP1, PPCDC, WDR19, DDX50, MMACHC, DCUN1D4, ZNF395, DBNL, APOLD1, MCMBP, TSPAN31, BRI3BP, SIRT3, ZNF343, ANKRD2, SMCO4,
SLC10A3, NCAPH2, ALDH3A2, BAIAP3, CLUH, GUF1, SYNGR1, FARSA, ZNF747, RNF141, PINX1, CHCHD1, NCAPH, PSAT1, SLBP, ITGBL1, ZNF487, TMEM98, RNF217, S100A4, PRDX2, SNRPB, POFUT1, ERCC6L, TSEN54,
RNF26, PPM1F, LONP1, RPS27L, ZNF599, KCTD15, UBA2, RNF19A, PLCD3, CHST3, MAGEA4, L2HGDH, MNT, MRI1, GAS2L1, CKAP2, ATP5F1D, RAN, PLEKHG2, NUSAP1, FIBCD1, TGM1, TNNT1, RBL2, FOCAD,
SNAPIN, ABHD14A, ARHGEF1, RPGRIP1L, TFDP2, DCP1B, MRPS33, DDX17, SMIM44, AGAP3, CREB1, SCO1, SVIP, MAGED2, CCDC71, ACAA2, LMO1, ARSI, TMEM9B, ALDH1B1, COX15, ZCCHC3, GSTT2, IER5L, NT5M,
CENPW, MTG1, TIFA, SNAPC4, SLC25A23, NMT2, POLR3H, BLOC1S4, CHURC1-FNTB, TMEM63B, TMEM80, ZNF519, YLPM1, BCAP29, LCTL, SLC39A1, COL18A1, HMX2, C11orf71, ZC3H7B, ANP32E, TIGD3, NRDC, PEF1, CYB5D2,
GOPC, SH3RF3, MUC3B, CTDSPL, PPP1R35, FUT8, DNAJC8, SEPTIN2, ALPL, SMC5, HNRNPA3, UBA1, P2RX4, ABCB9, EDEM2, PATZ1, FKBP5, YPEL1, HAUS4, GABRA5, ST6GALNAC5, SNRPG, CCDC107, SUCLA2, IFRD2,
DMKN, LRWD1, MRTO4, SERGEF, CPA4, RAB23, LBX2, SRSF7, NONO, NCOA1, APRT, LAPTM4B, TTPAL, INHBE, PEMT, ZFP82, STK25, NCOR2, HNMT, HOXB7, STK11, TTLL1, GATAD2B, RAB32, SCD,
COBL, RAB33B, NPM3, APOBEC3C, METTL21A, DCAF16, CFH, HNRNPH3, UBAP2L, C5orf46, TRMU, ZNF326, NDST2, PPP2R2C, MOB4, LRP8, GINS4, RDM1, HSDL2, IRF2BPL, VPS8, TRPT1, UBE2E3, STRADA, PCOLCE,
CFAP20, PACSIN3, NEDD9, NANOS3, CTDSP1, METRNL, AP1G2, CDCA7, DYNLRB1, RSBN1L, GSTZ1, PRTFDC1, DEK, SRBD1, XPO5, NSF, BEND7

Gene set: AC-30-XU83_1uM
Dose=1uM, Bortezomib, Apoptosis Inducers;Proteasome Inhibitors;Proteasome inhibitor;Caspase 3 Activators;NF-kappaB (NFKB) Activation Inhibitors targeting CASP3, CTRB1, PSMA1, PSMA2, PSMA3, PSMA4, PSMA5, PSMA6, PSMA7, PSMB1, PSMB2, PSMB3, PSMB4, PSMB5, PSMB6, PSMB7, PSMB8, PSMB9, PSMB10, PSMC3, PSMC5, PSMD1, PSMD2, PSMD3, PSMD4, PSMD7, PSMD8, PSMD11, PSMD13, CTRC, PSMB11, PSMA8 (Novartis, 387447)
Link: https://pubchem.ncbi.nlm.nih.gov/compound/387447
